Gene set: CCND1 KD human GSE48989 sample 2202
Species: Homo sapiens
Database: Enrichr library Gene Perturbations from GEO
Study: GSE48989
Set type: genes differentially expressed after knockdown, knockout, mutation or overexpression of the named gene
Resource: http://www.ncbi.nlm.nih.gov/geo/

Up-regulated or higher (351):
ABCA1, ABCG2, ABTB2, ACOT13, ACTG2, ADAMTSL3, ADGRL2, AJUBA, AKTIP, ALOX12P2, ANKMY2, ANKRD1, ANKRD52, ANXA3, APOL1, APOL2, APOL3, APOL6, ARHGAP18, ARHGAP5-AS1, ARHGEF38, ARRDC3, ARSF, ATP10D, BCLAF3,
BIRC3, BTN3A2, BTN3A3, C19orf73, C1orf54, C1R, C22orf46P, C4orf33, C5orf15, CACNG4, CASP7, CASP8, CASTOR3P, CATSPERB, CCDC148, CCDC32, CCDC87, CCL5, CCN1, CCN2, CD274, CD74, CDH3, CDK16, CDK6,
CDKN2B, CEACAM1, CLDN1, CMPK2, CNTNAP2, COCH, COL5A1, CPEB2, CPNE9, CRY1, CTTNBP2NL, CYP1B1, CYP4Z2P, DDIT3, DDX60L, DIO2, DLX2, DMXL1, DNAAF9, DQX1, DSPP, DUSP1, DUSP10, DUSP3, DYNLL2,
EFEMP1, EFNB2, ENTREP1, EPHA7, ERAP1, FAHD2A, FAM110B, FBXL2, FBXO32, FECH, FGF7P6, FGFR2, FILIP1L, FLRT2, FLRT3, FLT3LG, FOXK1, FRAS1, FUT9, GADD45A, GBP2, GBP3, GIMAP2, GLCCI1, GOLGA3,
GOLGA8IP, GPX3, GPX8, GRAMD2B, GRIPAP1, GTF2A1L, H2AC11, H4C15, HABP4, HCP5, HDX, HERC5, HERC6, HIPK2, HLA-A, HLA-DRA, HLA-DRB1, HLA-H, HLA-J, HMCN1, HMG20A, HNMT, HOXC4, HSPB8, IFI44,
IFI44L, IFIH1, IFIT1, IFIT2, IFIT3, IFNB1, IFNL1, IFNL2, IGFBP3, IGFBP5, IL15RA, ILK, ING1, IRF7, ITSN1, JARID2, JUN, KAT2B, KCNK2, KDM2A, KDM2B, KIAA1217, KRTAP3-1, KRTAP5-2, L1CAM,
LAMB1, LAMC2, LARGE1, LCP1, LGALS9C, LGMN, LIG4, LIN7A, LINC00052, LINC00174, LINC00328, LINC00885, LOC100049716, LOC100132764, LOC554206, LOC645752, LPP, LTBP1, LYRM2, MAFB, MAML2, MAP2, MAPK6, MARCHF10, MAX,
MB21D2, MBD5, ME1, MEIS2, MIR1287, MIR99AHG, MX2, MYO5A, NAAA, NAALADL2, NAP1L2, NCOA7, NFAT5, NLK, NLRC5, NMI, NOCT, NR4A3, NT5E, NXPE3, OASL, OPTN, OSTM1, PAPSS2, PARP12,
PARP14, PARP9, PCNX1, PCSK7, PDE4D, PDE4DIP, PDLIM5, PDLIM7, PDZRN3, PGM2L1, PHACTR2, PHF21A, PHLDB2, PHTF1, PIK3C2G, PIP4K2B, PIR, PKP4, PLAAT4, PLSCR1, PODXL, POTEE, POTEF, POTEG, POTEH,
PPP1R15A, PPP2R3A, PRKRIP1, PSG7, PSMB8, PSMB9, PSMD11, PTENP1, RABGAP1L, RALGAPA2, RAPGEF2, RBM43, RBMS2, RCAN3, REL, RETREG1, RIGI, RIPK4, RIT1, RNF146, RNU6ATAC, RSAD2, RTL5, RTP4, SAMD15,
SAMD4A, SAMD9, SAMD9L, SEC24C, SETD7, SIPA1L1, SLC12A6, SLC1A3, SLC38A7, SLC46A3, SLC6A9, SLX4IP, SNAI1, SNAI2, SNORD75, SOX4, SP110, SPACA9, SPATS2L, SPIN3, SPMIP8, SRGAP1, ST3GAL5, STARD13, STAT2,
STX12, SULF1, SULT1A2, SYNGAP1, SYNRG, TAGLN, TAP1, TCEAL1, TCF7L1, TCIM, TDRD7, TECPR2, TENM3, TGFB2, TGFB3, THAP6, TLDC2, TLE4, TLK2, TMED10P1, TMEM156, TMEM179B, TNRC6B, TP53BP1, TRANK1,
TRIM16, TRIM16L, TRIM21, TRIM5, TRIM56, TSC22D1, TSHZ2, TTC23, TUBA1A, TUFT1, UBA7, UBD, UBE2E1, UBE2L6, UBLCP1, ULK4P2, UPF3A, USP18, USP42, UST, VGLL1, VPS13C, VPS53, WBP1L, WDR45,
XAF1, XRN1, ZBP1, ZFP64, ZFP90, ZFYVE26, ZHX2, ZNF138, ZNF174, ZNF189, ZNF211, ZNF224, ZNF254, ZNF28, ZNF321P, ZNF43, ZNF462, ZNF468, ZNF675, ZNF737, ZNF765, ZNF780A, ZNF780B, ZNF789, ZNFX1,
ZSWIM6

Down-regulated or lower (249):
EIF4H, CUTA, SNORD3D, RPS28, RFC4, H2AC16, RPL10A, SLC10A3, BRICD5, POLR2L, RAB27B, FRRS1L, RFC3, LOC642846, ACTL8, MCM5, PREX1, H2BC7, SNHG29, MUC5B, FIGNL1, CBX6, KRT6B, NCAPG2, TRAPPC6A,
TUBGCP3, HELLS, LDHA, CDCA7, GMNN, HMGA1, WASH5P, TIMM17B, SRD5A2, CLDN18, POLD3, MSMB, CROT, H4C6, ALKBH7, SNORD49B, ZNF367, FANCG, H2BC4, CEBPA, CDCA5, RNF5, KRT79, UBE2S, DDX12P,
H4C4, SCARF1, CDC45, APOBEC3B, SRP9, AQP3, URM1, GCHFR, ASF1B, MCM7, SNORD33, IER3, CCDC61, AOX1, IFI6, HOXD3, MIR25, MMGT1, DHRS2, H1-4, DGKQ, FANCD2, CENPM, YDJC, XBP1,
H2BC9, UBL4A, FAH, ADAD2, SGO1, SDHD, SACK1D, ATAD2, H2AZ1, MFAP4, MYBL2, SYNE3, CDC6, ENO1, GRIK1, COMMD4, KCTD12, LAMC3, TMSB4Y, DTL, MZT2A, RASGEF1B, ALDOC, HES1, S1PR3,
RGN, TOE1, H3C8, MCM3, GPN3, S100P, PARVB, CKS1B, UBR7, MACROD1, H2BC10, HASPIN, TMC6, CSTA, FANCI, ARRDC2, SLC35A4, GPC4, ZBTB11-AS1, SNORD68, H3C1, CELF3, FZD9, ZNF488, AGFG2,
EMG1, H4C8, PCNA, GUK1, BLM, CPEB1, TEDC1, NOP53, SCARNA22, ENO2, UQCC3, H2BC13, CALML5, RNF5P1, DDX11, ASPRV1, NDC80, VKORC1, HUNK, H1-5, RPL8, TROAP, H19, H3C7, DTYMK,
LRRIQ4, S100A13, CDT1, CENPU, SERPINA3, AGPAT5, E2F2, DSCC1, H2AC7, MED28, ITPR3, ATAD3C, LOC81691, MCM2, MELK, RPS6P6, UXT, ELAPOR1, H1-3, RPS19, RPA1, TMEM229A, CASP2, PDK1, H4C13,
HIGD2A, FANCA, BNIP3, CANT1, MFAP2, ZWINT, STRA13, RAD51, MRPL41, H2AC20, RPL35A, LOC93622, LINC01164, H4C2, NEMP1, RANBP1, SLC25A6, NDRG1, MPC1, CARHSP1, ATOH7, FAM111B, TSKU, EXO1, BCAT2,
FASN, LIG1, MGP, CENPK, NDRG2, ESPL1, INO80E, PLK1, SIVA1, SNHG32, KIF22, MAD2L1, CDCA4, H3C13, HGH1, GINS2, SLC20A1, HAL, TRMT112, DCPH1, CHEK1, DCAF15, INAVA, SNRPB, E2F7,
DEPDC1B, AGPAT2, BOLA1, LYNX1, UGT3A2, H2AC21, TK1, CDPF1, SCARNA13, ACER1, PCP2, CDK1, H3C11, SMPDL3A, COL9A1, H4C3, POLR1E, H2BC17, RPL18, H2AC8, H4C5, NDUFA13, DHFR, H2BC14
